Gene set: Genes Changed In The Heart Of Dox Treated FRDAkd Mice After 4 Wk Rescue GSE98790
Species: Mus musculus
Database: Enrichr library HDSigDB Mouse 2021
Study: GSE98790
Set type: gene signatures collected for Huntington's disease research
Resource: https://www.hdinhd.org/

Genes (206):
Itgb3bp, Scube2, Clec4d, Art5, Gpnmb, Icam1, Hmgn5, Cpq, Ephx1, Eef1e1, Dhx32, Cdkn1a, Pxmp2, Lmtk2, Aif1, Wif1, Pgm5, Cdc14b, Tbc1d10c, Sptbn1, Fbxl22, Emp3, Atpaf2, Coq10b, Lgmn,
Trem2, Dcakd, Lrp11, Cep85, Zmiz2, Nme5, Mid1ip1, Ccnd2, Bag3, Tnnt1, Dag1, Pros1, Tyrobp, Camta2, Ldhd, Kmt5a, Fgf16, Pex6, Rpa3, Tnxb, C1qc, Fxn, Vat1, Akap7, Calm2,
Ano10, Stard3nl, Commd3, Oplah, Srl, Atxn2, Rarb, Dpp8, Entpd4, Lims2, Aldh4a1, Anpep, Ciart, Tlr2, Notch4, Mapk14, Tpp2, Rhobtb2, Cox7a2, Cygb, Uba3, Asah1, Gipc1, P4ha1, Ube3b,
Gchfr, Qpct, Dpy30, Grn, Slc17a7, Cbr3, Cd300ld4, Lynx1, Dnaja4, Slc40a1, Pfn2, Tcf21, LTO1, Pla1a, Pcyt1a, Dct, Scn4b, Ubap2l, Clec3b, Fam229b, Abra, Fcf1, Ctnnal1, Rpl39, Nomo1,
Nfix, Otop1, Gtpbp2, Sptb, Chmp3, Cog6, Hcn2, Ulk2, Mlf1, Rpl23, Gmfg, Angptl2, Tbxas1, Aqp1, Mybpc3, Smtn, Ccr5, Ybx2, Uap1l1, Thbs2, Gnb3, Hs3st1, Tpst1, Fam234a, Vkorc1,
Ubc, Dnajb2, Dio2, Sort1, Mcf2l, Dbp, Idh1, Slc25a38, Kcnk3, Nckap1l, Klf7, Cibar1, S100a6, Adgre1, P2ry13, Fcgr2b, Camk2b, Creld2, Trpc4ap, Mybpc2, C1qa, Triqk, Nip7, Xbp1, Nrbp2,
Mkks, Ms4a7, Gsta13, Ebpl, Arhgef19, Ptprs, Stip1, Akap8l, Rnase4, Slc24a3, Flt1, Cds1, Mif4gd, C1qb, Srrm2, Syvn1, Ghr, Slc41a3, Myo1f, Igsf1, Mrgprf, Psma3, Smpdl3a, Cryba4, Dynlt2b,
Pabpc4, Cnksr3, Snrpd1, Fam76a, Mlxipl, Pofut1, Slc11a1, Nacc2, Sdc2, Selenof, Flvcr2, Unc93b1, Pdlim2, Pfkl, Axl, Vsig4, Ier3, Acss2, Pcolce2, Mrc1, Cycs, Adam19, Acy3, Nfil3, Hspa1a,
Kcnip2, Prdx4, Mreg, Entpd2, Afmid, Gucd1
